Gene list: LJP008 HCC515 24H-belinostat-10
Species: Homo sapiens
Database: Enrichr library LINCS L1000 Chem Pert
Set type: genes differentially expressed after treatment with a drug or compound
Resource: https://clue.io/

Up-regulated or higher (131):
FXYD2, CHGB, CUTA, GNAI2, ARHGAP29, SYNGR1, SLC3A1, BLVRB, NEAT1, QPCT, RCAN1, SKIC2, EMC3, ACOT7, SQSTM1, ID2, MXRA7, WIPI1, IFIT1, RHOB, SCG2, RAD9A, NEBL, MME, HCFC1R1,
IFI6, PCOLCE2, ASPH, TPP1, CETN2, GATM, MAN1A1, VAT1, EZR, POLR1D, DHRS2, CFD, ATP6V1G1, SLC2A5, GPR137B, MAPRE2, ZNF91, ANO10, HSPA1A, H3C10, GET1, KCNJ15, G6PD, TPD52, PBXIP1,
OGDHL, GLO1, RAP1GAP, IDI1, TTC3, EAF2, BNIP3L, CLIC4, DEFB1, TPST2, BBLN, YPEL5, XIST, ME1, ATP6V1D, PIP5K1B, SKIC8, RHOA, CEP15, PSAP, MAP1LC3B, ENO2, CD200, CYB5R1, UCHL1,
INSIG1, HMGCS1, HMOX1, ASMTL, EPB41L3, OLFM4, ALDOC, RABAC1, LIPA, GM2A, CTSB, CRISPLD2, SERPINI1, SAT1, AKR1B10, RCN2, LPIN1, PSME1, NPC1, TMED9, STUB1, H2AC6, SKAP2, TUBB2A, SULT1C2,
LGMN, STOM, CYFIP2, FKBP14, MAN2B1, PRDX2, TXNRD1, TUBB2B, STAT1, DNAJB1, MGST3, SH3BGRL3, H1-0, RRAGD, PLA2G15, PLD3, ENPP1, PCSK1N, H1-2, GRN, CDKN1A, SPAG4, SST, MSMO1, ATF3,
ALDOA, AAMDC, MPP1, PLIN2, NEU1, CD24

Down-regulated or lower (147):
- SRSF7 (serine and arginine rich splicing factor 7)
- DTL (denticleless E3 ubiquitin protein ligase adapter)
- MSLN (mesothelin)
- PLK1 (polo like kinase 1)
- YBX3 (Y-box binding protein 3)
- CDC20 (cell division cycle 20)
- KIF20A (kinesin family member 20A)
- ZFP36L1 (ZFP36 like 1 zinc finger CCCH-type)
- NUSAP1 (nucleolar and spindle associated protein 1)
- STK26 (serine/threonine kinase 26)
- SMC4 (structural maintenance of chromosomes 4)
- DNAJC9 (DnaJ heat shock protein family (Hsp40) member C9)
- EIF5 (eukaryotic translation initiation factor 5)
- FEN1 (flap structure-specific endonuclease 1)
- RNH1 (ribonuclease/angiogenin inhibitor 1)
- FOSL1 (FOS like 1, AP-1 transcription factor subunit)
- PGM1 (phosphoglucomutase 1)
- CYBRD1 (cytochrome b reductase 1)
- MYBPC1 (myosin binding protein C1)
- POLE2 (DNA polymerase epsilon 2, accessory subunit)
- PCLAF (PCNA clamp associated factor)
- RACGAP1 (Rac GTPase activating protein 1)
- MCM2 (minichromosome maintenance complex component 2)
- CDK1 (cyclin dependent kinase 1)
- SUV39H1 (SUV39H1 histone lysine methyltransferase)
- LTF (lactotransferrin)
- IGKC (immunoglobulin kappa constant)
- TIMELESS (timeless circadian regulator)
- MKI67 (marker of proliferation Ki-67)
- QKI (QKI, KH domain containing RNA binding)
- DHFR (dihydrofolate reductase)
- RRM2 (ribonucleotide reductase regulatory subunit M2)
- PBK (PDZ binding kinase)
- MAOA (monoamine oxidase A)
- ANP32B (acidic nuclear phosphoprotein 32 family member B)
- XBP1 (X-box binding protein 1)
- TSPAN8 (tetraspanin 8)
- GALNT7 (polypeptide N-acetylgalactosaminyltransferase 7)
- LMNB1 (lamin B1)
- PDGFC (platelet derived growth factor C)
- F3 (coagulation factor III, tissue factor)
- RRM1 (ribonucleotide reductase catalytic subunit M1)
- KLK11 (kallikrein related peptidase 11)
- IGHD (immunoglobulin heavy constant delta)
- ABCC4 (ATP binding cassette subfamily C member 4 (PEL blood group))
- COL4A1 (collagen type IV alpha 1 chain)
- COL4A5 (collagen type IV alpha 5 chain)
- BDH1 (3-hydroxybutyrate dehydrogenase 1)
- CDC25A (cell division cycle 25A)
- TCL1A (TCL1 family AKT coactivator A)
- EFEMP1 (EGF-like fibulin extracellular matrix protein 1)
- MCM5 (minichromosome maintenance complex component 5)
- EPCAM (epithelial cell adhesion molecule)
- PLAGL1 (PLAG1 like zinc finger 1)
- CCNA2 (cyclin A2)
- SNRPB (small nuclear ribonucleoprotein polypeptides B and B1)
- GINS2 (GINS complex subunit 2)
- NEK2 (NIMA related kinase 2)
- CAPN1 (calpain 1)
- TMPO (thymopoietin)
- ITGB4 (integrin subunit beta 4)
- IGFBP2 (insulin like growth factor binding protein 2)
- YRDC (yrdC N6-threonylcarbamoyltransferase domain containing)
- HOXB6 (homeobox B6)
- KLF4 (KLF transcription factor 4)
- PIGB (phosphatidylinositol glycan anchor biosynthesis class B)
- CENPU (centromere protein U)
- NKX3-1 (NK3 homeobox 1)
- ASPM (assembly factor for spindle microtubules)
- ARHGDIA (Rho GDP dissociation inhibitor alpha)
- HMGB2 (high mobility group box 2)
- IGHM (immunoglobulin heavy constant mu)
- ECT2 (epithelial cell transforming 2)
- DEK (DEK proto-oncogene)
- AUTS2 (activator of transcription and developmental regulator AUTS2)
- LEPR (leptin receptor)
- TLK1 (tousled like kinase 1)
- SFTPB (surfactant protein B)
- SHB (SH2 domain containing adaptor protein B)
- PLSCR4 (phospholipid scramblase 4)
- IGFBP7 (insulin like growth factor binding protein 7)
- GUSBP11 (GUSB pseudogene 11)
- TOP2A (DNA topoisomerase II alpha)
- C7 (complement C7)
- IGLJ3 (immunoglobulin lambda joining 3)
- FGB (fibrinogen beta chain)
- KIF4A (kinesin family member 4A)
- PCNA (proliferating cell nuclear antigen)
- NIBAN1 (niban apoptosis regulator 1)
- FHL2 (four and a half LIM domains 2)
- YWHAE (tyrosine 3-monooxygenase/tryptophan 5-monooxygenase activation protein epsilon)
- CDK2AP1 (cyclin dependent kinase 2 associated protein 1)
- DCTD (dCMP deaminase)
- MCM7 (minichromosome maintenance complex component 7)
- UNG (uracil DNA glycosylase)
- CCNB2 (cyclin B2)
- ATF1 (activating transcription factor 1)
- CCL19 (C-C motif chemokine ligand 19)
- IRS2 (insulin receptor substrate 2)
- MTMR1 (myotubularin related protein 1)
- IGLV2-23 (immunoglobulin lambda variable 2-23)
- COL4A2 (collagen type IV alpha 2 chain)
- IGLV3-19 (immunoglobulin lambda variable 3-19)
- YKT6 (YKT6 vesicular SNARE protein)
- MYOF (myoferlin)
- IGKV4-1 (immunoglobulin kappa variable 4-1)
- IGKV1-5 (immunoglobulin kappa variable 1-5)
- USP13 (ubiquitin specific peptidase 13)
- NID1 (nidogen 1)
- DMD (dystrophin)
- GAS1 (growth arrest specific 1)
- STAG2 (STAG2 cohesin complex component)
- NR2F2 (nuclear receptor subfamily 2 group F member 2)
- FST (follistatin)
- BIRC5 (baculoviral IAP repeat containing 5)
- PDGFRA (platelet derived growth factor receptor alpha)
- FOXM1 (forkhead box M1)
- SPRY2 (sprouty RTK signaling antagonist 2)
- IRAK1 (interleukin 1 receptor associated kinase 1)
- HMMR (hyaluronan mediated motility receptor)
- SLC35F2 (solute carrier family 35 member F2)
- WEE1 (WEE1 G2 checkpoint kinase)
- TMF1 (TATA element modulatory factor 1)
- NR2F1 (nuclear receptor subfamily 2 group F member 1)
- WNT5A (Wnt family member 5A)
- TYMS (thymidylate synthetase)
- PIP (prolactin induced protein)
- DCK (deoxycytidine kinase)
- PRC1 (protein regulator of cytokinesis 1)
- MUC5B (mucin 5B, oligomeric mucus/gel-forming)
- ADI1 (acireductone dioxygenase 1)
- HOXB2 (homeobox B2)
- IGL (immunoglobulin lambda locus)
- KIF14 (kinesin family member 14)
- USP1 (ubiquitin specific peptidase 1)
- IGLL3P (immunoglobulin lambda like polypeptide 3, pseudogene)
- MYC (MYC proto-oncogene, bHLH transcription factor)
- COL4A6 (collagen type IV alpha 6 chain)
- JCHAIN (joining chain of multimeric IgA and IgM)
- STAT6 (signal transducer and activator of transcription 6)
- ZWINT (ZW10 interacting kinetochore protein)
- CENPF (centromere protein F)
- SERPINA3 (serpin family A member 3)
- MGST2 (microsomal glutathione S-transferase 2)
- SERPINF1 (serpin family F member 1)
- NSD2 (nuclear receptor binding SET domain protein 2)
- H2AX (H2A.X variant histone)
